Gene set: Striatum RNA M11 Module (Greenyellow) PMID26900923
Species: Mus musculus
Database: Enrichr library HDSigDB Mouse 2021
Study: PMID:26900923
Set type: gene signatures collected for Huntington's disease research
Resource: https://www.hdinhd.org/

Genes (209):
Abhd4, Aco2, Acsbg1, Acsl3, Acss1, Adhfe1, Aldh1l1, Aldh1l2, Aldh6a1, Aldoc, Aox1, Appl2, Arhgap4, Arsg, Aspa, Asrgl1, Aven, Axl, Bcan, Birc7, Card10, Cav2, Cbs, Ccp110, Cd63,
Cdc42ep2, Cdh5, Cdk2, Cecr2, Cgnl1, Cldn10, Cldn11, Cln8, Col15a1, Coxfa4l2, Cpe, Cryab, Crybg2, Csrp1, Cxcl12, Cxxc5, Dbndd2, Dcn, Depdc1b, Desi1, Dnai2, Ednrb, Efhd1, Efnb3, Elk3,
Elovl1, Elovl5, Emp3, Eng, Enpp4, Epas1, Erbb3, Ermn, Eva1a, Fa2h, Fads2, Fam43a, Fcgrt, Fcrlb, Fermt2, Fgfr2, Fgfr3, Fmnl3, Fmo5, Fnbp1, Frmd8, Fth1, Fxyd1, Gab1, Gatm,
Gja1, Gjc3, Gna12, Gpr37l1, Gprc5b, Gstm2, Hapln2, Hspa12b, Id2, Igfbp5, Il1rap, Il33, Insig1, Itih3, Jun, Kcnk13, Kcnk5, Khk, Kif1c, Kifc3, Klk6, Krt28, Lcat, Lgi4, Litaf,
Lmod1, Lrrc75b, Ly6g6d, Ly6g6f, Macir, Mal, Mapk12, Mbp, Mcam, Mgp, Micall1, Mir208a, Mks1, Mlc1, Mmrn2, Mobp, Msn, Mtss2, Myh14, Myh6, Myl9, Ndrg1, Ndrg2, Neat1, Niban2,
Nkain4, Nppc, Osbpl7, Osgin1, Ovgp1, Pacs2, Padi2, Parp3, Pbxip1, Pde8a, Pear1, Pecam1, Pex5l, Phkg1, Phlpp1, Pip4k2a, Pkd2l1, Pkp4, Pla2g7, Plaat3, Plcb3, Plcl1, Plekhh1, Plp1, Pls1,
Pltp, Pm20d1, Pmp22, Podxl, Prr18, Prxl2a, Ptgr2, Pwwp3a, Pygb, Qdpr, Rab3il1, Rarres1, Rasgrp3, Rassf2, Rcan2, Rela, Rhog, Robo4, Rorc, Scarf1, Sec14l5, Serpind1, Sfxn5, Sh3tc1, Slain1,
Slc20a2, Smad7, Sparcl1, St6galnac3, Stmn4, Svep1, Taf7, Tcn2, Tgfb3, Thrsp, Tie1, Timp4, Tlcd3a, Tle2, Tmbim1, Tmeff2, Tmem63a, Tnfaip2, Tnfrsf1a, Tns2, Tpm4, Tprkb, Trim59, Tspan2, Unc5b,
Vamp3, Vdr, Vsir, Vtn, Vwa1, Wnt7b, Wrap53, Wwtr1, Zfp14
